# Silodosin_HepG2/C3A

Organism: Homo sapiens
Source: Harmonizome dataset Tahoe Therapeutics Tahoe 100M Perturbation Atlas
Set type: drug perturbation
Association: gene-drug perturbation associations by differential expression of gene following drug perturbation
Measurement: gene expression by RNA-seq

Silodosin perturbation in HepG2/C3A cell line (Tahoe Therapeutics)

Increased expression (100):
ROBO1, VPS54, LRMDA, PHF3, SOX5, RPL35A, ATP1A4, BNIP3, FNDC3B, MAN1A1, PTCHD4, NPAS2, ACSL4, RPS6KA3, TFPI, TOP2A, BCLAF1, CALD1, EHBP1, RDX, ASXL1, ITPR2, RALGAPA2, CENPF, ZNF644,
RPS2, SOS1, RPL37A, DCBLD2, DOK6, PTPRM, TNFRSF19, RPS12, FTH1, CPE, PLIN2, TFDP2, PLA2G2A, SLC6A14, ARHGAP9, NCOR1, PPP1R9A, MICU1, CP, SESTD1, PTBP3, SREK1, GOLM2, RPS7, BRWD1,
AAK1, HLF, EXT1, WDFY2, STK39, PHYHIPL, SCARB1, ST6GAL1, CRY1, DSPP, HSP90AA1, ACSS3, OSBPL10, GNAS, ELOF1, MAML2, TMBIM6, EPCAM, MTUS1, SIK3, USP8, TENT5A, PKP4, CCDC146, MALT1,
CPQ, TSC22D2, DHRSX, N4BP1, SMC4, TLK1, ARFGEF1, NT5C3A, PLSCR1, AGO3, SMAP1, UBE2D2, GPATCH8, FOSL2, RSRC2, EIF5B, RPRD2, RBBP4, HYCC2, GRB2, TPST1, STARD13, TBC1D4, TRIM56, CD109

Decreased expression (100):
- IGF2 (insulin like growth factor 2)
- APOB (apolipoprotein B)
- GAPDH (glyceraldehyde-3-phosphate dehydrogenase)
- HSP90AB1 (heat shock protein 90 alpha family class B member 1)
- UBC (ubiquitin C)
- ITGA2 (integrin subunit alpha 2)
- ENO1 (enolase 1)
- RPS27A (ribosomal protein S27a)
- FN1 (fibronectin 1)
- EEF2 (eukaryotic translation elongation factor 2)
- SERPINE1 (serpin family E member 1)
- IGFBP1 (insulin like growth factor binding protein 1)
- FBF1 (Fas binding factor 1)
- AKAP12 (A-kinase anchoring protein 12)
- TM4SF1 (transmembrane 4 L six family member 1)
- SLC38A2 (solute carrier family 38 member 2)
- KRT8 (keratin 8)
- NAP1L1 (nucleosome assembly protein 1 like 1)
- TIMP1 (TIMP metallopeptidase inhibitor 1)
- JUN (Jun proto-oncogene, AP-1 transcription factor subunit)
- SCD (stearoyl-CoA desaturase)
- SERPINA3 (serpin family A member 3)
- RPL23 (ribosomal protein L23)
- SVIL (supervillin)
- AHNAK (AHNAK nucleoprotein)
- ANKRD1 (ankyrin repeat domain 1)
- CTNNA1 (catenin alpha 1)
- FLNB (filamin B)
- SOD2 (superoxide dismutase 2)
- APOE (apolipoprotein E)
- SDC4 (syndecan 4)
- P4HA1 (prolyl 4-hydroxylase subunit alpha 1)
- TPT1 (tumor protein, translationally-controlled 1)
- ASPH (aspartate beta-hydroxylase)
- MYH9 (myosin heavy chain 9)
- RPS24 (ribosomal protein S24)
- ACTG1 (actin gamma 1)
- TRIM26 (tripartite motif containing 26)
- RERE (arginine-glutamic acid dipeptide repeats)
- HSPA5 (heat shock protein family A (Hsp70) member 5)
- NDRG1 (N-myc downstream regulated 1)
- DDIT4 (DNA damage inducible transcript 4)
- HSPD1 (heat shock protein family D (Hsp60) member 1)
- PKM (pyruvate kinase M1/2)
- PDGFB (platelet derived growth factor subunit B)
- PCBP2 (poly(rC) binding protein 2)
- CALR (calreticulin)
- CCL20 (C-C motif chemokine ligand 20)
- ITGB1 (integrin subunit beta 1)
- ATP1B1 (ATPase Na+/K+ transporting subunit beta 1)
- UBASH3B (ubiquitin associated and SH3 domain containing B)
- LDHA (lactate dehydrogenase A)
- SPTBN1 (spectrin beta, non-erythrocytic 1)
- SMAD3 (SMAD family member 3)
- RRBP1 (ribosome binding protein 1)
- ZFAND3 (zinc finger AN1-type containing 3)
- HDLBP (high density lipoprotein binding protein)
- SAMD4A (sterile alpha motif domain containing 4A)
- NPM1 (nucleophosmin 1)
- TMSB10 (thymosin beta 10)
- MRTFA (myocardin related transcription factor A)
- PARD3 (par-3 family cell polarity regulator)
- GLG1 (golgi glycoprotein 1)
- FRMD5 (FERM domain containing 5)
- TBC1D22A (TBC1 domain family member 22A)
- USP34 (ubiquitin specific peptidase 34)
- RPL8 (ribosomal protein L8)
- BCL2L1 (BCL2 like 1)
- ZFP36L1 (ZFP36 like 1 zinc finger CCCH-type)
- MCL1 (MCL1 apoptosis regulator, BCL2 family member)
- DSCAM (DS cell adhesion molecule)
- SPAG9 (sperm associated antigen 9)
- ACTN4 (actinin alpha 4)
- ANO6 (anoctamin 6)
- EIF4A1 (eukaryotic translation initiation factor 4A1)
- CTNNB1 (catenin beta 1)
- HNRNPH1 (heterogeneous nuclear ribonucleoprotein H1)
- PTPRF (protein tyrosine phosphatase receptor type F)
- EIF4G2 (eukaryotic translation initiation factor 4 gamma 2)
- MAP4K4 (mitogen-activated protein kinase kinase kinase kinase 4)
- YWHAB (tyrosine 3-monooxygenase/tryptophan 5-monooxygenase activation protein beta)
- MACF1 (microtubule actin crosslinking factor 1)
- AFF1 (ALF transcription elongation factor 1)
- TOP1 (DNA topoisomerase I)
- EIF4G3 (eukaryotic translation initiation factor 4 gamma 3)
- ANKRD11 (ankyrin repeat domain 11)
- IGF1R (insulin like growth factor 1 receptor)
- APLP2 (amyloid beta precursor like protein 2)
- IMMP2L (inner mitochondrial membrane peptidase subunit 2)
- PTMA (prothymosin alpha)
- FUS (FUS DNA/RNA binding protein)
- RPL5 (ribosomal protein L5)
- RPL34 (ribosomal protein L34)
- HNRNPA2B1 (heterogeneous nuclear ribonucleoprotein A2/B1)
- EEF1A1 (eukaryotic translation elongation factor 1 alpha 1)
- PNRC1 (proline rich nuclear receptor coactivator 1)
- KDM3A (lysine demethylase 3A)
- PLOD2 (procollagen-lysine,2-oxoglutarate 5-dioxygenase 2)
- BMPR2 (bone morphogenetic protein receptor type 2)
- NIPBL (NIPBL cohesin loading factor)
